# VAPA

Organism: Homo sapiens
Source: Harmonizome dataset CM4AI KOLF21J CRISPRi Gene Perturbation Atlas
Set type: gene perturbation
Association: gene-gene perturbation associations by differential expression of gene A following perturbation of gene B
Measurement: gene expression by RNA-seq

VAMP (vesicle-associated membrane protein)-associated protein A, 33kDa. The protein encoded by this gene is a type IV membrane protein. It is present in the plasma membrane and intracellular vesicles. It may also be associated with the cytoskeleton. This protein may function in vesicle trafficking, membrane fusion, protein complex assembly and cell motility. Alternative splicing occurs at this locus and two transcript variants encoding distinct isoforms have been identified. [provided by RefSeq, Jul 2008] (NCBI Entrez Gene Database, 9218)

Increased expression (256):
CSDC2, ZBTB16, ABCG4, PFKFB1, FCER2, THRSP, SLC39A5, RHAG, OAZ3, SFXN3, NKPD1, PIWIL3, IL40, ARMC12, IFI35, RGS8, LOC105378220, LOC122526780, LOC124902436, PNMA6F, DNAAF19, SLC5A1, CHADL, C8orf48, CCNB3,
SSTR1, CLEC12A, EQTN, SLC16A11, PKP1, TMEM176A, PLIN1, IZUMO3, PGAM4, SLC5A9, TRIM17, PRSS41, CARD16, GJB2, GJB3, LRRC52, GUCY2F, RGPD3, CX3CR1, CCDC38, S100A1, COL15A1, LRRC63, RFX6, SLC37A2,
BHLHE40, ABCG5, ARSI, KCNJ1, PAX3, CEP295NL, ADH1A, GYPE, MYOM3, C19orf38, RFPL2, ANKRD34A, CORO6, LRRD1, COXFA4L3, CALHM5, ODAD1, H3-5, NECTIN4, EIF2S3B, SPATS1, MCHR2, ACER1, SRGN, ASB5,
CPLANE2, ATP5MGL, NFILZ, SPMIP10, SMIM32, FAM240C, C8orf90, CFAP97D2, SMIM45, GREP1, CIBAR2, LRTM3, TEX46, IMPG1, TBX10, CYP2F1, MAP1LC3C, RAB41, ACTL8, DNMT3L, TBX20, ARHGDIB, P2RY2, HRH4, SRMS,
ZNF630, TLR6, TLR8, ABCA9, PCDHGC5, LRRC71, IL7R, LRRC3C, MS4A13, GJD2, CREB3L3, KLRF1, RUNX3, SPOCK2, IKZF1, VTCN1, GBA3, APOD, PCDHGB1, EBF2, SYNE3, SPO11, C16orf78, TREH, APOC4,
MAB21L1, TBC1D10C, ERMN, SF1, SLITRK6, DDX4, AOC3, MAEL, MC5R, C9orf50, DBX2, ZNF679, OR3A3, EMP1, C2CD4B, VAV1, GPR62, CTSO, ATP10B, DAW1, OR5B2, SLA, TSPAN19, HPGDS, NPM2,
SCNN1B, PIP, MCCD1, LMOD3, TAT, KLK11, ITGAD, PCDHA11, HK3, PRR35, MXRA5, TF, CFI, LRRC38, GPD1, CFAP58, CRYAA, RNF148, TGM1, GPAT2, MYL7, ITIH2, FAM81B, CACNA2D4, ICAM5,
MYOZ2, NAT16, LOXL4, RTP4, AIPL1, OR2B6, MPPED1, ARHGAP9, OVCH2, DRC9, RBBP9, DIAPH2, FAM167A, POLB, PRKAA2, JUND, CCT8, EYA2, SLC25A48, ZNF703, MAN2A2, H3-3B, KCNB1, ZNF600, PURG,
PRDX5, UQCRH, OCIAD2, MORN1, PPARGC1A, TSLP, KIF1B, COL2A1, DNER, UBXN4, RIOK3, DGKZ, SLC25A24, AMIGO1, BIRC5, MTM1, SNX6, TMEM169, CD101, RPS19, KATNA1, ESPN, CHN2, TBK1, C12orf43,
RPN2, ARL16, TMEM86B, SNX2, RAD1, F8, ADM, TMEM98, C1orf174, COPS6, PNRC1, MCM10, ST8SIA1, TRMT44, RPS15, HLA-DMB, CCNA2, NTSR1, STRC, POU5F2, ANGPT4, PSD4, SNPH, MIEF2, FJX1,
PHB2, RHPN2, KLHDC4, ANAPC16, NAIP, GSTZ1

Decreased expression (117):
- KLK5 (kallikrein related peptidase 5)
- DBP (D-box binding PAR bZIP transcription factor)
- CYP4Z1 (cytochrome P450 family 4 subfamily Z member 1)
- RASD1 (ras related dexamethasone induced 1)
- GDF3 (growth differentiation factor 3)
- IGSF6 (immunoglobulin superfamily member 6)
- TLR5 (toll like receptor 5)
- SAP25 (Sin3A associated protein 25)
- SERF1B (small EDRK-rich factor 1B)
- CXCL2 (C-X-C motif chemokine ligand 2)
- BMP2 (bone morphogenetic protein 2)
- LRRC32 (leucine rich repeat containing 32)
- TCL1B (TCL1 family AKT coactivator B)
- BRDT (bromodomain testis associated)
- SLC7A7 (solute carrier family 7 member 7)
- SLITRK3 (SLIT and NTRK like family member 3)
- EBI3 (Epstein-Barr virus induced 3)
- MYL3 (myosin light chain 3)
- C10orf90 (chromosome 10 open reading frame 90)
- OXER1 (oxoeicosanoid receptor 1)
- DUSP15 (dual specificity phosphatase 15)
- SPDYE2B (speedy/RINGO cell cycle regulator family member E2B)
- CSMD3 (CUB and Sushi multiple domains 3)
- CKLF (chemokine like factor)
- MAP3K4-AS1 (MAP3K4 antisense RNA 1)
- ESPNL (espin like)
- SPACDR (sperm acrosome developmental regulator)
- MARCHF10 (membrane associated ring-CH-type finger 10)
- NT5C1B (5'-nucleotidase, cytosolic IB)
- LY96 (lymphocyte antigen 96)
- CD70 (CD70 molecule)
- ART4 (ADP-ribosyltransferase 4 (inactive) (Dombrock blood group))
- GSDMA (gasdermin A)
- AKR1D1 (aldo-keto reductase family 1 member D1)
- NPNT (nephronectin)
- DRC10 (dynein regulatory complex subunit 10)
- SPATA45 (spermatogenesis associated 45)
- APOBEC4 (apolipoprotein B mRNA editing enzyme catalytic polypeptide like 4)
- GRIN3B (glutamate ionotropic receptor NMDA type subunit 3B)
- PHETA2 (PH domain containing endocytic trafficking adaptor 2)
- HS6ST1 (heparan sulfate 6-O-sulfotransferase 1)
- SZRD1 (SUZ RNA binding domain containing 1)
- SPTBN4 (spectrin beta, non-erythrocytic 4)
- RCAN2 (regulator of calcineurin 2)
- RINT1 (RAD50 interactor 1)
- EBLN2 (endogenous Bornavirus like nucleoprotein 2)
- HDAC9 (histone deacetylase 9)
- SMARCA2 (SWI/SNF related BAF chromatin remodeling complex subunit ATPase 2)
- CC2D2B (coiled-coil and C2 domain containing 2B)
- USP5 (ubiquitin specific peptidase 5)
- DNAAF3 (dynein axonemal assembly factor 3)
- MSS51 (MSS51 mitochondrial translational activator)
- NBPF10 (NBPF member 10)
- GPHA2 (glycoprotein hormone subunit alpha 2)
- STBD1 (starch binding domain 1)
- NUTM1 (NUT midline carcinoma family member 1)
- FAM222B (family with sequence similarity 222 member B)
- HAUS7 (HAUS augmin like complex subunit 7)
- RUNX2 (RUNX family transcription factor 2)
- C10orf143 (chromosome 10 open reading frame 143)
- PCNP (PEST proteolytic signal containing nuclear protein)
- ZNF827 (zinc finger protein 827)
- ZBTB2 (zinc finger and BTB domain containing 2)
- MDN1 (midasin AAA ATPase 1)
- CEL (carboxyl ester lipase)
- NUDT17 (nudix hydrolase 17)
- CEACAM19 (CEA cell adhesion molecule 19)
- GLRB (glycine receptor beta)
- VCPKMT (valosin containing protein lysine methyltransferase)
- TAGLN2 (transgelin 2)
- DOP1A (DOP1 leucine zipper like protein A)
- PKM (pyruvate kinase M1/2)
- GSTK1 (glutathione S-transferase kappa 1)
- PIPOX (pipecolic acid and sarcosine oxidase)
- CHDH (choline dehydrogenase)
- SEPTIN6 (septin 6)
- NDUFAF4 (NADH:ubiquinone oxidoreductase complex assembly factor 4)
- THOC2 (THO complex subunit 2)
- VPS37D (VPS37D subunit of ESCRT-I)
- SDHAF3 (succinate dehydrogenase complex assembly factor 3)
- UBXN2A (UBX domain protein 2A)
- MUC19 (mucin 19, oligomeric (gene/pseudogene))
- LRRN3 (leucine rich repeat neuronal 3)
- SARS1 (seryl-tRNA synthetase 1)
- RPSA2 (ribosomal protein SA 2)
- PBX1 (PBX homeobox 1)
- PIGW (phosphatidylinositol glycan anchor biosynthesis class W)
- TMEM39A (transmembrane protein 39A)
- ZFTA (zinc finger translocation associated)
- FGD6 (FYVE, RhoGEF and PH domain containing 6)
- KDR (kinase insert domain receptor)
- TMEM170B (transmembrane protein 170B)
- GNB4 (G protein subunit beta 4)
- ZNF410 (zinc finger protein 410)
- MGRN1 (mahogunin ring finger 1)
- SPAG1 (sperm associated antigen 1)
- ADAMTSL4 (ADAMTS like 4)
- TDRD12 (tudor domain containing 12)
- ZNF43 (zinc finger protein 43)
- TOP2B (DNA topoisomerase II beta)
- HSPA4 (heat shock protein family A (Hsp70) member 4)
- BTBD7 (BTB domain containing 7)
- TAF5L (TATA-box binding protein associated factor 5 like)
- BBS2 (Bardet-Biedl syndrome 2)
- MAGOH (mago homolog, exon junction complex subunit)
- RAB39B (RAB39B, member RAS oncogene family)
- CCDC112 (coiled-coil domain containing 112)
- PRPS2 (phosphoribosyl pyrophosphate synthetase 2)
- BLTP3B (bridge-like lipid transfer protein family member 3B)
- CRABP1 (cellular retinoic acid binding protein 1)
- TRIB3 (tribbles pseudokinase 3)
- GADD45G (growth arrest and DNA damage inducible gamma)
- COQ10A (coenzyme Q10A)
- LAMA1 (laminin subunit alpha 1)
- MBNL3 (muscleblind like splicing regulator 3)
- DNALI1 (dynein axonemal light intermediate chain 1)
- SMAP2 (small ArfGAP2)
